Carbidopa (monohydrate)_C-33 A
Homo sapiens, Harmonizome dataset Tahoe Therapeutics Tahoe 100M Perturbation Atlas

Carbidopa (monohydrate) perturbation in C-33 A cell line (Tahoe Therapeutics)

Set type: drug perturbation
Association: gene-drug perturbation associations by differential expression of gene following drug perturbation
Measurement: gene expression by RNA-seq

Increased expression (100):
TOX, TENM3, GBE1, SEMA3D, NR5A2, SMYD3, SLF1, STAT1, PIAS2, EIF2AK2, GRID2, USP34, MAP3K14, NEBL, ERO1A, MBD5, HHIP, NGLY1, SEMA3C, NF1, P4HA1, ZFP64, NFIA, ARB2A, SEPTIN2,
RTN4, RBPJ, PRELID2, YEATS2, TBC1D32, NKTR, XKR6, PAFAH1B1, SBF2, TRIP12, VPS54, PRICKLE1, PNISR, ARID2, KIAA1328, ZNF292, VMP1, MAP3K2, JMJD1C, MYCBP2, WDPCP, DPYSL2, TMEM259, FOXO3, EIF4G3,
ZFAND6, KMT2C, BCAS3, ARHGEF12, WLS, NUCKS1, DMTF1, BBX, RAP1B, DDX17, ANKRD12, UACA, ZC3H12B, ZSWIM5, AP3B1, WASF2, SPRY1, GSK3B, ENTREP2, EPB41, MED13L, KBTBD2, CSNK1A1, NFIB, CLTC,
TNPO3, SPRED2, BCKDHB, RAPGEF2, ZNF609, INVS, FBXL20, ARHGAP12, TLK1, SMC5, TPD52, TTC28, CAPZA1, KIAA1958, IREB2, ARID4B, MIER1, PIK3C2A, ATRX, RPS25, DCAF7, BRWD3, CNNM2, BUB1B, HS2ST1

Decreased expression (100):
- HSP90AB1 (heat shock protein 90 alpha family class B member 1)
- HSP90AA1 (heat shock protein 90 alpha family class A member 1)
- HSP90B1 (heat shock protein 90 beta family member 1)
- ACTG1 (actin gamma 1)
- PTMA (prothymosin alpha)
- NR4A3 (nuclear receptor subfamily 4 group A member 3)
- NPM1 (nucleophosmin 1)
- HSPA8 (heat shock protein family A (Hsp70) member 8)
- ENO1 (enolase 1)
- KDM3A (lysine demethylase 3A)
- ATP11A (ATPase phospholipid transporting 11A)
- DNAJC5 (DnaJ heat shock protein family (Hsp40) member C5)
- CANX (calnexin)
- EEF2 (eukaryotic translation elongation factor 2)
- RPS2 (ribosomal protein S2)
- EIF3A (eukaryotic translation initiation factor 3 subunit A)
- TMSB10 (thymosin beta 10)
- HSPD1 (heat shock protein family D (Hsp60) member 1)
- CTNNA3 (catenin alpha 3)
- BACH2 (BACH transcriptional regulator 2)
- APBB2 (amyloid beta precursor protein binding family B member 2)
- SRRM2 (serine/arginine repetitive matrix 2)
- DDX5 (DEAD-box helicase 5)
- NAP1L1 (nucleosome assembly protein 1 like 1)
- SET (SET nuclear proto-oncogene)
- HNRNPU (heterogeneous nuclear ribonucleoprotein U)
- RPL13A (ribosomal protein L13a)
- HSPA5 (heat shock protein family A (Hsp70) member 5)
- HNRNPH1 (heterogeneous nuclear ribonucleoprotein H1)
- EEF1A1 (eukaryotic translation elongation factor 1 alpha 1)
- SERBP1 (SERPINE1 mRNA binding protein 1)
- HMGB2 (high mobility group box 2)
- PRPF40A (pre-mRNA processing factor 40A)
- DDX3X (DEAD-box helicase 3 X-linked)
- FMNL2 (formin like 2)
- RPS6 (ribosomal protein S6)
- SYNCRIP (synaptotagmin binding cytoplasmic RNA interacting protein)
- DNAJA1 (DnaJ heat shock protein family (Hsp40) member A1)
- ARHGEF10 (Rho guanine nucleotide exchange factor 10)
- RACK1 (receptor for activated C kinase 1)
- RPLP1 (ribosomal protein lateral stalk subunit P1)
- SYAP1 (synapse associated protein 1)
- LDHA (lactate dehydrogenase A)
- USP9X (ubiquitin specific peptidase 9 X-linked)
- IMMP2L (inner mitochondrial membrane peptidase subunit 2)
- PRKDC (protein kinase, DNA-activated, catalytic subunit)
- FBL (fibrillarin rRNA 2'-O-methyltransferase)
- YWHAE (tyrosine 3-monooxygenase/tryptophan 5-monooxygenase activation protein epsilon)
- SCD (stearoyl-CoA desaturase)
- SF3B2 (splicing factor 3b subunit 2)
- SOX4 (SRY-box transcription factor 4)
- YBX1 (Y-box binding protein 1)
- CHD4 (chromodomain helicase DNA binding protein 4)
- LARS1 (leucyl-tRNA synthetase 1)
- GAPDH (glyceraldehyde-3-phosphate dehydrogenase)
- CALR (calreticulin)
- LOC112694756 (uncharaterized LOC112694756)
- ILF3 (interleukin enhancer binding factor 3)
- EIF1 (eukaryotic translation initiation factor 1)
- RPS4X (ribosomal protein S4 X-linked)
- PTPN11 (protein tyrosine phosphatase non-receptor type 11)
- HSPA9 (heat shock protein family A (Hsp70) member 9)
- PABPC1 (poly(A) binding protein cytoplasmic 1)
- TRA2A (transformer 2 alpha homolog)
- RPL4 (ribosomal protein L4)
- UBR5 (ubiquitin protein ligase E3 component n-recognin 5)
- BDP1 (BDP1 general transcription factor IIIB subunit)
- APP (amyloid beta precursor protein)
- ZNF217 (zinc finger protein 217)
- RPS11 (ribosomal protein S11)
- TOP2B (DNA topoisomerase II beta)
- HNRNPA2B1 (heterogeneous nuclear ribonucleoprotein A2/B1)
- FUS (FUS DNA/RNA binding protein)
- PRRC2C (proline rich coiled-coil 2C)
- PDIA4 (protein disulfide isomerase family A member 4)
- SIK3 (SIK family kinase 3)
- ARHGAP32 (Rho GTPase activating protein 32)
- NOLC1 (nucleolar and coiled-body phosphoprotein 1)
- RPL19 (ribosomal protein L19)
- GNPDA1 (glucosamine-6-phosphate deaminase 1)
- CADM2 (cell adhesion molecule 2)
- IARS1 (isoleucyl-tRNA synthetase 1)
- RPS3 (ribosomal protein S3)
- PAPOLA (poly(A) polymerase alpha)
- QKI (QKI, KH domain containing RNA binding)
- KDM5C (lysine demethylase 5C)
- TRIO (trio Rho guanine nucleotide exchange factor)
- PTTG1IP (PTTG1 interacting protein)
- CAVIN1 (caveolae associated protein 1)
- PDE4D (phosphodiesterase 4D)
- RPS17 (ribosomal protein S17)
- EIF4G2 (eukaryotic translation initiation factor 4 gamma 2)
- PUM1 (pumilio RNA binding family member 1)
- MKI67 (marker of proliferation Ki-67)
- RPL38 (ribosomal protein L38)
- ANP32A (acidic nuclear phosphoprotein 32 family member A)
- NAA15 (N-alpha-acetyltransferase 15, NatA auxiliary subunit)
- RSL1D1 (ribosomal L1 domain containing 1)
- ATP1B3 (ATPase Na+/K+ transporting subunit beta 3)
- CCNY (cyclin Y)
